Organism: Homo sapiens
Source: Harmonizome dataset LINCS L1000 CMAP Signatures of Differentially Expressed Genes for Small Molecules
Set type: small molecule perturbation
Association: gene-small molecule associations by differential expression of gene following small molecule perturbation
Measurement: gene expression by L1000 assay

Increased expression (32):
- 1060P11.3
- ACKR3 (atypical chemokine receptor 3)
- CD14 (CD14 molecule)
- CD93 (CD93 molecule)
- CDKN1B (cyclin dependent kinase inhibitor 1B)
- CEBPA (CCAAT enhancer binding protein alpha)
- CLU (clusterin)
- COL5A1 (collagen type V alpha 1 chain)
- COQ8A (coenzyme Q8A)
- CREB1 (cAMP responsive element binding protein 1)
- CXCL5 (C-X-C motif chemokine ligand 5)
- DMD (dystrophin)
- EIF5A (eukaryotic translation initiation factor 5A)
- FGFR3 (fibroblast growth factor receptor 3)
- HEBP2 (heme binding protein 2)
- HOXB7 (homeobox B7)
- ID2 (inhibitor of DNA binding 2)
- IQGAP2 (IQ motif containing GTPase activating protein 2)
- LTBP1 (latent transforming growth factor beta binding protein 1)
- NOTCH1 (notch receptor 1)
- NREP (neuronal regeneration related protein)
- PHACTR2 (phosphatase and actin regulator 2)
- RPS4Y1 (ribosomal protein S4 Y-linked 1)
- SERPINA3 (serpin family A member 3)
- SPINK1 (serine peptidase inhibitor Kazal type 1)
- TAGLN (transgelin)
- TMEM47 (transmembrane protein 47)
- TMT1A (thiol methyltransferase 1A)
- TOB1 (transducer of ERBB2, 1)
- TSC22D3 (TSC22 domain family member 3)
- TSPAN13 (tetraspanin 13)
- VAV3 (vav guanine nucleotide exchange factor 3)

Decreased expression (81):
AKAP12, ANK2, APOE, AREG, ARHGEF2, BMP2, CASP10, CCN1, CDCP1, CLDN4, CTSK, CXCL1, CXCL8, CYCS, DUSP4, DUSP5, DUSP6, EGR2, EGR3, EPHA2, EREG, ETV1, ETV5, FHL2, FOSL1,
GATA3, GEM, GPC3, GSDME, HBEGF, HES1, HLA-DQA1, HMGA2, IER2, IER3, IL1B, ISG20, ITPR3, JCHAIN, KCTD5, KRT6B, KYNU, LDLR, LGALS3BP, LIF, LPAR1, LTF, MAFF, MAT2A, MDK,
MME, MMP9, MSMO1, MYC, NT5E, NTRK2, OLFM4, OSBPL10, PHLDA1, PHLDA2, PLAU, PLAUR, PTN, SCNN1A, SFRP1, SINHCAF, SLC20A1, SMURF2, SPP1, SPRED2, SPRY2, SPRY4, STC1, STX1A, TFF1,
TGFA, TNC, TPD52, TRIB2, TRIM2, VEGFA

Gene set: BRD-K64052750_gefitinib_MCF10A_3_h_3.33_um
